Set: PRKACA KO MOUSE GSE2413 SAMPLE 939
Species: Mus musculus
Database: KEA3, kinase perturbations GEO library
Content: genes that change after a single kinase is perturbed (GEO study)

Genes (326):
Dipk2a, 1200015M12Rik, 2810459M11Rik, 3930401B19Rik, Abcb1a, Abcb1b, Ablim1, Acads, Acer2, Actn2, Actr1b, Ago2, AI837181, Amot, Ankrd44, Anxa11, Arhgap45, Arid5a, Arl4c, Arpc3, Atp8a2, Atp9b, Bnip3l, Btg1, Bzw2,
C4bp, Carhsp1, Casp8, Ccng2, Ccr7, Ccr9, Cd24a, Cd28, Cd300lf, Cd37, Cd53, Cdk2ap2, Ceacam1, Celf2, Cerk, Chd7, Cited2, Clic1, Clk1, Cltc, Cnn2, Crem, Crip1, AIM1, Csrp1,
Ctla2a, Ctla2b, Ctla4, Ctse, Cyb5a, Dgka, Dip2b, Dnai4, Dnajc12, Dok2, Dpp4, Dppa2, Dppa4, Dusp1, Dusp10, Dync1i2, Dynlt5, E430024C06RIK, Eif2ak3, Eif4e3, Emb, Emd, Endou, Epb41, Eps8,
Epsti1, Ercc5, Esyt1, Ets1, Evi2a, Fam107b, Fermt3, Flna, Fos, Foxo1, Frat2, Frg1, Fyb1, Gata3, Gbp2, Gbp3, Gbp6, Gbp8, Glrx, Gm13363, Gm15498, GM19420, Gm9706, Gmfg, Gnb4,
Gpsm1, Gpsm3, Gramd2b, Grb2, Gypc, Gzma, Gzmb, H2-T23, H2ac25, H2ax, H2az2, H2bc27, H2bc4, Hacd2, Hcls1, Hdhd3, Hdlbp, Hes1, Hexb, Hid1, Hivep1, Hivep2, Hk1, Hmgcs2, Hsdl2,
Id2, Idnk, Ifi47, Ifit1, Ifnar1, Ifngr1, Ift20, Ift80, Igtp, Iigp1, Il12rb1, Il2rg, Insl6, Irf1, Irf2, Irf8, Irgm1, Irgm2, Isg15, Isg20, Isy1, Itgb2, Itk, Itm2c, Itpkb,
Jak2, Kmt2e, Lamp2, Lgals7, Lgals9, Lime1, Lims2, Lipa, Lmna, Lmo4, Lpxn, Lrp10, Lrrk2, Maged1, Mapre2, Marcksl1, Mcub, Midn, Mknk2, Mlec, Morf4l2, Mrtfa, Mta3, Mxd4, Myl6,
Nabp1, Naip5, Natd1, Nbeal2, Ndrg1, Ndst2, Neat1, Nedd9, Nfil3, Nin, Nmi, Npc2, Nr3c1, Nr4a1, Nsun4, Nucb1, Oasl1, Olig3, Paip2, Parp14, Pcmtd2, Pdcd4, Pdlim2, Pecam1, Peli1,
Pglyrp2, Pigf, Pitpnm1, Pkig, Pld3, Plekha2, Plekhg2, Plekho1, Plin2, Plin3, Pmepa1, Por, Pou2af1, Ppm1m, Ppp1r15a, Ppp1r18, Prkar1a, Prkca, Prkcq, Prkd2, Prr13, Psmb10, Psme2, Ptk2b, Ptp4a1,
Ptpn22, Ptpro, Rab11a, Ralgps2, Ramp3, Rasa3, Rasal3, Rgcc, Rgs2, Rhog, Rhoh, Rnf130, Rnf145, Rps6ka1, Rybp, Samsn1, Sap30l, Saraf, Sash3, Sat1, Scel, Sec14l1, Selenok, Selenos, Sell,
Selplg, Serpinb9, Sesn3, Sgip1, Sgk1, Sh2d2a, Shisa5, Sidt2, Sit1, Sla2, Slain1, Slamf1, Slc22a3, Slc2a3, Slc35d1, Slc37a3, Smc4, Spata13, Spats2l, Srgn, St3gal1, St7, St8sia1, St8sia4, Stat1,
Stat5b, Stk17b, Stx5a, Sun2, Suox, Syt13, Tapbpl, Tax1bp3, Tceal1, Tceal9, Tecpr1, Tex2, Tgtp1, Tnfaip8l1, Tktl1, Tmem229b, Tnfaip8, Tnfrsf18, Tpm4, Tpst2, Trafd1, Trat1, Trib2, Trim11, Trim30a,
Trp53inp1, Trp53inp2, Trpc4ap, Trpv2, Tspyl4, Tuba1a, Tubb2a, Tubb2a-ps2, Tubb2b, Txk, Txndc16, Ubald2, Vim, Vps33b, Vps37b, Wdr90, Wdtc1, Wif1, Yaf2, Ypel3, Zap70, Zbp1, Zfp36, Zfp53, Zfp64, Zmynd8
